3d NIC
Rattus norvegicus, Enrichr library TG GATES 2020

Set type: genes differentially expressed in rat or human cells and tissues after a compound
Resource: https://toxico.nibiohn.go.jp/english/

Genes (71):
Fgf21, Hnrnpa1, Tff3, Azin2, Igfbp2, LOC102553917, Pclaf, Bub1, RT1-Db1, Cdkn1a, Cdc20, Pik3r1, LOC100910660, Slfn3, Proser2, Ammecr1l, Prc1, Tcf19, Zfp780b, Rbl1, RT1-CE16, Top2a, Fubp3, Lss, Cimap1b,
Kcnk5, Ripk3, Racgap1, Rtp3, Ccnb2, Nusap1, Clcn6, Rbm26, Smc2, Cd93, Wsb1, RT1-CE5, Smc4, Spc25, Hyls1, Plscr1, Pwwp2a, H2-q7-ps1, Gnas, Ccna2, Cdk1, Srpk2, Klf3, Ednra, RBM12B1,
Cdca3, Gask1b, Rasd1, Spag9, Ncapd2, Nfe2l2, Slc26a8, Hnrnpu, Cdkn3, Sall1, Kctd17, Tsc22d4, Cenpk, Ect2, Knstrn, Cyp26b1, Ppp1r12a, Slc25a25, Mad2l1, Ugt2b1, Pde4b
